Organism: Homo sapiens
Source: Enrichr library RNAseq Automatic GEO Signatures Human
Set type: genes differentially expressed between conditions of a GEO RNA-seq study

Up-regulated or higher (250):
INHBA, NFKBIZ, PML, TRIM21, CTRL, IFIH1, CXCL8, IL32, BID, NRP2, SUSD6, SAMHD1, MOV10, CCL7, TRIM26, USP18, DNAJC3, TAP2, LHFPL6, HDX, OAS2, NFKB1, TYMP, MX2, RASD1,
SMS, SOD2, FMNL3, VCAM1, NUDCD1, LAP3, NFKB2, IL7R, CXCL1, IER3, ABTB2, RP11-820K3.2, WTAP, TNFSF13B, ELF1, SCO2, UBE2Z, NCOA7, PLA2G4A, RFTN1, BDKRB1, TMEM140, CD70, ADAR, CCL8,
IFI27, LYSMD2, GOLT1B, IL6, PPIF, ATP2B1, IFI44L, CEBPB, ISG20, HERC5, RBCK1, IKBKE, SLC15A3, MX1, ETV7, IFI6, GLIS3, STAT2, ZNF267, ZC3H12A, MTSS1, DNPEP, SEMA3C, CXCL5, CXCL10,
BAZ1A, NFKBIA, TIFA, RNF213, CDC42SE1, VPS26A, CMTR1, TRANK1, GFPT2, OPTN, CXCL3, MAX, RELB, LITAF, PARP10, HINT3, PHF11, SAMD9L, DHX58, TNFRSF9, HIVEP3, IL4I1, PID1, GEM, HIF1A,
STK4, GBP2, ITPRIP, TNFAIP6, DNAJA1, NOTCH1, OAS1, IFI35, PNPT1, JADE2, ZC3HAV1, RIPK2, POLR3D, PARP12, CLDN1, RSAD2, FZD8, PCGF5, STEAP1, DTX3L, IFIT5, MAFK, GBP1, RIGI, OAS3,
C11orf96, N4BP1, UBE2L6, MYD88, EPSTI1, ISG15, ZCCHC2, CDV3, IFIT2, IFI44, CASP7, BTN2A1, ISOC1, IL15RA, PNPLA8, TRIM25, CXCL2, RTP4, MMP13, AKR1B1, GBP4, BDKRB2, STAT1, IFITM1, CCL2,
STAT5A, SLC11A2, DUSP1, REC8, GMPR, CIMAP1B, SP100, TNFAIP2, KSR1, CTSS, PDLIM4, TNIP1, CFB, OASL, TNFAIP3, XAF1, APOL6, PSMB8, SAMD9, NAB1, CSF2, AGRN, ZNFX1, SLC25A28, XRN1,
DENND5A, GRIPAP1, FMR1, FNDC3B, PTX3, SHFL, IFIT1, ICAM1, MAN1A1, ANGPTL1, SLC43A3, CXCL6, PLEKHA3, ZSWIM4, DDX60L, TBC1D10A, C6orf62, POU2F2, SP110, SLC39A14, HERC6, PDE4B, PSME2, APOL2, DDX60,
RASSF8, IRAK2, PSMB10, BIRC3, OGFR, IRF7, THEMIS2, HELZ2, CMPK2, IFIT3, PSMB9, TAB3, NLRC5, PARP14, BTG3, LRRN3, TMEM132A, TRIM22, TLDC2, IRF2, PARP9, SLC41A2, MT2A, NUB1, CNP,
TGIF1, PTPN12, WARS1, TDRD7, TRAF3, COXFA4L3, S100A3, PSMA6, TRIM56, UCN2, LHFPL2, IRF9, EIF2AK2, TRIM14, RICTOR, CH25H, NAMPT, PSMD12, SEC24A, DDX21, OTUD4, NMI, BIRC2, TAP1, APOL3

Down-regulated or lower (250):
SYTL2 SHROOM3 B4GAT1 OMG CTDSPL GLI2 TCAF2 NUDT17 TFDP2 DBT IL16 TNS2 EEPD1 ATP8B1 PLXND1 NLRX1 NFIA TBX2 MYLK EXPH5 RNF112 TRIM45 LRRC1 CAND2 KAT6B
DBP FOXP2 KLF8 ZFP90 CYRIA KLHL27 ARHGEF37 PPL RFTN2 SYNE3 PLCD4 ANXA11 NR2F2 REV3L PLCD1 MRGPRF PLEKHG2 TRIM46 MAP3K14 FZD2 FZD4 IL17RD ZNF33B PPARG VPS26B
TCAIM ABHD8 ACACB HR PARP16 PTPN13 RCOR2 FBXL22 FAT4 MAP1A TECPR1 LZTS1 EEF2K CDKN1C IRAG1 PTCH1 SYNE1 FAXDC2 DHFR2 ZBED3 LAMA5 CARF NUPR1 HIP1R HDAC5
GPSM1 ANKRD35 DUSP19 MAF DIS3L FBXO21 GPRASP2 COX15 ERG28 NEXN ADAMTS14 TCEA3 SLC25A42 FAM13C SPEG EFCAB7 MCU PER3 SLITRK6 DISP1 GPATCH11 PRKAB2 TAMALIN SNTA1 MTA3
STAMBPL1 FSCN1 RAB7B OSBPL3 TRAM2 CCN2 SEPSECS SNX29 THYN1 ZNF436 SLX4IP OSBPL7 RP1-152L7.5 ULK2 KCTD7 CEP68 SH3D19 MTARC1 DAAM2 PHLDA3 TSC22D3 C4orf36 FGD4 GPR20 ZNF521
TMEM117 HSPB1 TAOK3 FOXN3 FOXRED2 ANKRD13B ZNF233 PCBP4 CCDC85C FOXL1 LMO3 GLIS2 S1PR1 EHHADH NHSL2 LMOD1 OPHN1 NR0B1 RHOB SLC43A1 ALDH6A1 GSTA4 ARHGEF17 THSD7A FHOD1
COQ8B HS6ST1 FAM185BP CARMIL1 CYTH3 ZC4H2 SLC27A3 TMEM254 MPP2 FRY HDAC11 ARHGEF25 FHL1 ZNF860 MUM1 AHDC1 EPHA4 LRRC20 SPATA6 MEGF9 ARVCF DLC1 STN1 DOCK11 RALGDS
MTHFR CBX7 SNX30 CHRM2 TMCO4 ANKRD33B AKAP19 PRKD1 MAGEE1 CC2D2A SCHIP1 PDE5A ING4 DIRAS1 SMAD9 CILK1 PDE4A TRIM2 YPEL3 SALL2 LDB1 FAN1 GREM2 ARID5B TANC2
ABCB9 SEC16B ZBTB20 FER1L6 SSX2IP ZMYM3 ZNF827 PKP3 SERTAD2 FAM171A2 MORN4 PXMP4 RHOBTB1 MBNL2 SH3BP2 USP44 GPRASP3 TCAF1 NYNRIN NAT14 MAP2K6 CCDC8 DEPP1 GSE1 BMF
MINDY1 TLR6 NUMBL CACFD1 TTLL1 MSTN YPEL4 TBX5 PIK3C2B KAZALD1 EIF2AK4 STON1 IP6K2 KIAA0513 VPS37D KIF26B FIGN MIR1915HG CPEB1 MYO18A KCNJ5-AS1 RNF141 TMEM121 CC2D1A TTC28

Set: Central Regulators Il-1B-Induced Inflammatory GSE121241 1
Study: GSE121241
